Gene set: CPC016 NPC 24H-sb 202190-10.0
Species: Homo sapiens
Database: Enrichr library LINCS L1000 Chem Pert
Set type: genes differentially expressed after treatment with a drug or compound
Resource: https://clue.io/

Up-regulated or higher (54):
NCR3 TM4SF1 KRT4 DICER1 MLEC BMP3 FERMT2 FRZB NUDT21 GAPDH NR0B1 ANKRD12 VAMP2 FBXO21 ZNF365 HUS1 CTNNAL1 AOX1 IGHMBP2 AKAP13 NPRL3 LAGE3 NRF1 MEIS3P1 ALOX5AP
COPS7B COPZ1 TBC1D1 IL5RA MVB12B MPZL1 L1CAM GINS3 KIRREL1 HUNK POU5F1P4 DMAC2 KRIT1 NBR1 USP15 TDRD3 LSM14A APC2 BRD3OS PRPF4 HTR5A CALHM2 GPD2 KDM5B NR0B2
TBX2 PHKA1 ASRGL1 AASS

Down-regulated or lower (73):
ACOT9 ACYP2 ADGRE5 AKR1C1 AKT1 APRT ARHGAP33 ARMH3 ATG4A ATP5MG ATP5MJ BAD BAX BRF2 CACNA1I CBX8 CCDC170 CCL13 CD7 CDKN2D CEP72 CEP85 CHD9 CLEC7A COL8A1
CPNE6 CTNND1 CYP17A1 DEPDC5 DHRS2 DTNB EEA1 EFCAB11 EIF5A ELAC2 EML3 EPAS1 ERG ESRRA ESYT1 FOS FXR1 GCAT GINS2 HOXB8 IARS2 IDH2 KPLCE LOC100287483 MTCL1
MTFR1 PLP1 PLS3 PLXNA1 PSMC6 PUM2 RITA1 SBSPON SIKE1 SLC22A1 SLC38A6 SPPL2B SSTR3 ZNF783 ZNF79 ZNHIT2 ZNHIT3 ZNHIT6 ZSCAN12 ZSCAN16 ZSCAN5A ZYX ZZEF1
